Organism: Homo sapiens
Source: Enrichr library LINCS L1000 Chem Pert
Set type: genes differentially expressed after treatment with a drug or compound
Resource: https://clue.io/

Up-regulated or higher (34):
- ABCC6 (ATP binding cassette subfamily C member 6)
- ACTL7A (actin like 7A)
- ALPL (alkaline phosphatase, biomineralization associated)
- B9D2 (B9 domain containing 2)
- CCL5 (C-C motif chemokine ligand 5)
- CYLC1 (cylicin 1)
- DCAF11 (DDB1 and CUL4 associated factor 11)
- DNASE1L2 (deoxyribonuclease 1 like 2)
- DRD1 (dopamine receptor D1)
- DTNA (dystrobrevin alpha)
- EHMT1 (euchromatic histone lysine methyltransferase 1)
- EPM2A (EPM2A glucan phosphatase, laforin)
- GJD2 (gap junction protein delta 2)
- HAVCR1 (hepatitis A virus cellular receptor 1)
- HSPG2 (heparan sulfate proteoglycan 2)
- IDUA (alpha-L-iduronidase)
- IMPDH1 (inosine monophosphate dehydrogenase 1)
- INPP5B (inositol polyphosphate-5-phosphatase B)
- IPO7 (importin 7)
- IRF5 (interferon regulatory factor 5)
- LHCGR (luteinizing hormone/choriogonadotropin receptor)
- MAP2K4 (mitogen-activated protein kinase kinase 4)
- MYO10 (myosin X)
- NALF2 (NALCN channel auxiliary factor 2)
- NOX1 (NADPH oxidase 1)
- PROS1 (protein S)
- RTN3 (reticulon 3)
- SOX11 (SRY-box transcription factor 11)
- TAF1D (TATA-box binding protein associated factor, RNA polymerase I subunit D)
- TCF12 (transcription factor 12)
- TMEM8B (transmembrane protein 8B)
- TNFAIP8 (TNF alpha induced protein 8)
- USP14 (ubiquitin specific peptidase 14)
- VCAM1 (vascular cell adhesion molecule 1)

Down-regulated or lower (12):
ARID1A, ASGR2, BRD4, CDC40, CDC6, CDK17, CEP170, H2BC8, HYOU1, NOP14-AS1, TEX41, ZNF443

Gene list: CPC012 MCF7 6H-BRD-K35483542-10.0
